Organism: Homo sapiens
Source: Harmonizome dataset CM4AI KOLF21J CRISPRi Gene Perturbation Atlas
Set type: gene perturbation
Association: gene-gene perturbation associations by differential expression of gene A following perturbation of gene B
Measurement: gene expression by RNA-seq

Increased expression (275):
MAP3K6, LYST, OR2B6, ECEL1, SLC25A45, SLC25A41, SH2D7, OSBPL7, MEI1, ASB16, FNDC7, KDM6B, SPINT3, FGL1, SPINK6, COL19A1, IL4I1, ENPP3, ENPP6, CD274, LURAP1L, EGFLAM, FGF22, FGD2, PROKR1,
BSND, OR51A7, TRIM72, MGARP, FSCN2, HES2, CFAP53, RAMP3, MIXL1, RNASE9, DHRS2, HIGD1B, WFDC13, CD3E, IFI27, MNX1, SPINT4, TPPP, ZBTB42, ZNF610, SPNS2, VPS26B, OR6A2, MROH6, MAGED4,
SYCE3, SHD, LRRIQ4, LGR5, GNRH1, CHD5, ICAM1, SPDYE6, WASL-DT, ODAD1, ELFN1, GIPC3, FKBP6, GPR34, GPR35, AHNAK2, RD3, DPP7, C9orf43, BATF3, TMPRSS6, TTLL13, SEPTIN4, MAP3K4-AS1, CIMAP1B,
NPIPA6, LOC124904542, LOC124902694, H4C11, SPACDR, TAFA3, C1QTNF12, GPRASP3, GASK1B, MYOCOS, WDR64, OR1C1, ACTL6B, TMEM233, CATSPERD, IDO2, CALCA, AKR1D1, NXPE4, SERTAD4, SPMAP2L, IFIT1, PTPRB, PPP2R5B, SOX21,
OR11A1, TACSTD2, DOK7, MAGIX, PRDM7, CNGA4, ACE2, FGFBP1, S100B, GJD3, CFAP45, ZNF23, MYH11, HAPLN2, MICAL2, SGMS2, F10, BCO1, ZFP92, NTF4, KLK5, RELN, CHRNA1, SAMD7, PTPN20,
ABCB1, TG, LRRC3, SIGLEC15, FAM209A, SNX31, RGS11, SLC13A5, DNAH12, CDC20B, TCEANC, HCRT, BTNL9, AQP9, KRT222, GLOD5, CHIT1, ADAM8, SDS, INCA1, PCSK1, CEND1, CXorf58, SYT5, ZPBP,
NICN1, VMO1, GOLGA8N, RIIAD1, CCDC178, LY6G6C, UPK2, ADCY4, MEIS2, CTSS, FAT2, RGS8, LYPD5, TMPPE, FLRT3, CFAP126, MYLK2, CITED1, C11orf42, BHMT, KCNA7, ART4, SHOX2, LPAR5, SLITRK3,
ADRA1D, KCNC2, ITPKA, CYP2C19, IL17REL, SLITRK1, EBF2, HTR2A, LMX1B, CNBD2, ZNF536, CYP4Z1, ALAS2, C22orf15, DUSP26, POTEJ, TAS2R46, CDCP2, PRSS53, KCNK2, RNF222, RSAD2, CHRDL2, MAPK12, IL17D,
TSNAXIP1, SEMG1, CCDC158, SOWAHD, ANKRD37, CCDC102A, SEMA4B, MATN1, CRTC3, PHF21B, RLF, H2BC11, PARK7, HP1BP3, ARFIP1, PELO, AMIGO1, SAXO1, C6orf163, HOOK3, GBA1, TCF15, TDRD7, DGAT2, SHANK1,
NAGPA, EMC7, DDX60, FAM194C, APOM, GJA4, S100A2, PCDHGA1, KIF20A, GABARAP, CCDC92, INSYN1, APTX, AP1M2, XPA, ZKSCAN2, ZBTB8B, TSLIG2, SPIN4, AKAP1, OSGEPL1, PLXNA1, BORCS5, CYB5R4, FBXO28,
WWC1, ERBB3, TBC1D30, ZNF439, ANKFY1, CACTIN, PCED1A, MEX3D, CDIPT, SH3D19, BRPF3, CPAMD8, PRR11, COL2A1, ARMC8, JAK1, E2F7, SLC25A26, HTR1D, SLC16A7, PLD2, PCLO, MAML1, RAB11A, ZNF112

Decreased expression (124):
BCDIN3D, NREP, TTC8, LIMS2, STEAP1, COL6A6, PROM2, DEPDC7, TTC32, PIK3IP1, TRAM1L1, NPAS2, ADGRG1, POLR2J2, PCDHA3, HYAL1, SLC46A1, TOR4A, GSTM3, CRB1, GIP, QRICH2, CRYAB, CACNB3, ZSCAN22,
ATG9B, MMD2, TIGD2, LRATD1, SPMIP3, ILDR1, EMILIN2, H2AC13, LINGO3, MLXIPL, WASHC1, DOK1, MAP6D1, UBE2QL1, ZNF837, CISH, KIF1C-AS1, ZSCAN16, GEM, AOC2, NEURL1, NCOA5, CCDC7, SEPHS1, CNN1,
FAM168B, LGALS3, LCA5, HABP4, DNAAF4, ZNF256, PDLIM4, ELP5, NOL6, RNF150, GIN1, CCDC28A, ZNF862, CCDC69, ERAP1, EXOSC4, CD58, FAM110C, SLC39A13, BCOR, PRH1, CDK14, ORC3, TDP2, FANCI,
MGRN1, CASP6, MAIP1, ZNF585B, CADPS, IMPDH1, ZNF263, HEMK2, GABARAPL1, LRRC75B, ZNF304, H6PD, PRPF31, GALNS, GPR135, TOP2B, TRPV4, COL6A3, CCAR2, USP51, SIRPA, NEURL4, DNAJC18, DTX4, PRICKLE1,
MARCHF7, CLSTN3, ARHGEF35, HDHD2, ZC3H12C, TACC1, GDF11, DNAJC11, NFKBIZ, ABCB6, TBC1D5, SAR1B, P4HA1, INTS6L, ADCY6, TFPT, ADGRG6, ZNF485, CHTOP, TOMM34, HEATR6, DAP3, QTGAL, ERBB4

Gene list: SENP2
SUMO1/sentrin/SMT3 specific peptidase 2. SUMO1 (UBL1; MIM 601912) is a small ubiquitin-like protein that can be covalently conjugated to other proteins. SENP2 is one of a group of enzymes that process newly synthesized SUMO1 into the conjugatable form and catalyze the deconjugation of SUMO1-containing species.[supplied by OMIM, Apr 2004] (NCBI Entrez Gene Database, 59343)
